# MCF7 WP1066 10NM 24H

Organism: Homo sapiens
Source: Enrichr library Sciplex Drug Perturbation Signatures 2025
Set type: genes differentially expressed after treatment with a drug or compound
Resource: https://jaspar.elixir.no/

Up-regulated or higher (499):
AAK1, ABCC3, ABCC5, ABHD17C, ABL1, ACBD3, ADCY8, ADGRV1, ADIPOR2, AFDN, AHNAK, ALCAM, ALG3, ANK3, ANKRD23, ANKRD27, ANKRD50, ANKS1B, AP3D1, APOD, AREG, ARFGEF1, ARHGAP24, ARID2, ARID3A,
ARL13B, ARRB1, ASS1, ATAD2B, ATP1B1, ATP5MC2, ATP6AP1, ATRNL1, ATXN2, ATXN7, B4GALT1, BARD1, BAZ2B, BCKDHB, BCL2L1, BCL2L13, BMPR2, BRAF, BRI3BP, BRIP1, BSG, BTAF1, CA12, CA4, CADM1,
CALR, CALU, CAMK2G, CAMSAP1, CBX1, CBX4, CCDC6, CCDC85C, CCND3, CCSER2, CD9, CDC42EP4, CDK13, CDKAL1, CENPI, CENPP, CEP350, CGN, CHD9, CHORDC1, CHST15, CLCN6, CLIC4, CLIP1, CLTB,
CNOT9, COL18A1, COP1, CPA6, CRACDL, CTBP2, CTNNA1, CTNNA3, CTNND2, CTSD, CUL1, DAAM1, DCPH1, DDX54, DENND4A, DHCR7, DIAPH1, DIAPH3, DIP2B, DLG1, DLGAP3, DNAAF5, DNAJB6, DNAJC11, DNMBP,
DOCK6, DST, DSTN, EAPP, ECT2, EDEM3, EEIG1, EIF4E2, EIF5B, ELAPOR1, EMC10, EMP2, ENPP1, EPB41, EPHA6, EPS15, ERGIC3, ERRFI1, ESR1, EVI5, EZR, FAF1, FAF2, FAM133B, FAM91A1,
FAR1, FARP1, FARS2, FAU, FBXO34, FBXW7, FCHSD2, FDFT1, FDPS, FERMT2, FGD6, FIGN, FIS1, FLNB, FOXO3, FTSJ3, FZR1, GANAB, GAPVD1, GATAD2B, GCH1, GFUS, GINM1, GIPC1, GLCCI1,
GLE1, GNB1, GNB2, GOLPH3, GPC6, GPRC5A, GRAMD1A, GRHL1, GRHL2, GRID1, GRN, GSR, H2AC6, HECTD1, HERC1, HID1, HIF1A, HLA-A, HNRNPK, HOMER1, HSDL2, HSPA4, HSPA8, HSPA9, IGF1R,
IGFBP4, IL13RA1, INHBA, INO80, INTS14, INTS7, INVS, IPMK, IQCB1, IRS1, ITGA2, ITGA3, ITGAV, ITGB6, ITPKC, JAK2, JARID2, JMJD1C, KCMF1, KCNK1, KDM3A, KDM3B, KDM4B, KDM5A, KDM5B,
KDM6A, KIF14, KIF1B, KNTC1, KRT19, L2HGDH, LAMP1, LAMP2, LARGE1, LARP4B, LATS2, LDLRAD4, LEO1, LLGL2, LMNA, LONP2, LPP, LRBA, LRCH1, LRCH3, LRP1B, LRSAM1, LURAP1L, LY6E, MACC1,
MACO1, MACROD2, MALRD1, MAN1A2, MAP3K1, MAP3K7, MAPKAPK2, MAST4, MBD5, MBOAT2, MCCC2, MDM2, MECP2, METAP2, MGAT5, MGME1, MIDEAS, MLPH, MSH3, MSI2, MTBP, MTCH2, MTERF1, MYB, MYDGF,
MYH9, MYO1E, MYO5C, MYOF, NAV1, NDUFAF6, NECAB1, NECTIN2, NEDD9, NELFCD, NOCT, NPC1, NPDC1, NPEPPS, NR4A1, NRG3, NRP1, NSD2, NSMCE2, OCLN, OSBPL10, OSBPL9, OSGIN2, OTUD7B, OXR1,
P4HB, P4HTM, PARD3, PARD6B, PARP6, PAWR, PCBD2, PCNX4, PDE7A, PDE8A, PDIA4, PER2, PERP, PFN1, PGPEP1, PGR, PHC3, PIGU, PIK3C2B, PLEKHA7, PLIN3, PLIN4, PLOD2, POGZ, POLH,
POLK, PPARD, PPIB, PPM1B, PPM1D, PPM1E, PPP1R13B, PRDX1, PREPL, PREX1, PRKCA, PRRC2C, PRUNE1, PSMG2, PSPC1, PTPRF, PXDN, QPCTL, QRICH1, R3HDM2, RAB10, RAB1A, RAB2A, RAB31, RAB7A,
RABEP1, RACK1, RAD9A, RAI1, RBFOX2, RBL2, RBM12B, RBM14-RBM4, RBM4, RBM6, RBPMS, RET, RFWD3, RGS3, RGS6, RHOA, RHPN2, RMND1, RNASEK, RNF139, RNF19A, RNF24, RPL15, RPL19, RPN1,
RPN2, RPS24, RPS27, RTN3, SARAF, SBF2, SCAI, SCD, SCFD2, SCN8A, SCRN1, SEC24B, SELENOI, SENP5, SEPTIN9, SESN1, SETD1B, SETD2, SFTPA2, SFXN2, SGCG, SGMS1, SH3D19, SHROOM2, SIPA1L1,
SLC11A2, SLC24A3, SLC25A25, SLC26A2, SLC39A1, SLC39A6, SLMAP, SMAD2, SNX1, SOCS4, SOD1, SORT1, SOX6, SPATS2, SPC25, SPOPL, SPRED2, SPTSSB, SRP54, SRP72, SRPK2, SRPRA, SRSF4, SSH2, STAT3,
STK24, STRN3, STT3B, SUCO, SULF2, SURF4, SYMPK, TAB2, TAC4, TACC1, TAF15, TAF7, TBC1D9B, TBK1, TEAD1, TEAD3, TESK2, TFF1, TFRC, THADA, THSD4, TIPARP, TJP1, TLK2, TMBIM6,
TMC4, TMEM117, TMEM192, TMEM44, TMEM64, TMEM87A, TMPRSS4, TNFRSF10B, TNK2, TNKS2, TNRC6C, TOM1L1, TOM1L2, TOP1, TPM4, TRAK1, TRAP1, TRAPPC9, TRIM37, TSC2, TSC22D2, TSLIG1, TSPAN12, TTC13, TUBD1,
TXNDC12, UBA2, UBAC2, UBE2B, UBE2G2, UBE2H, UBE3D, UBE4B, UBR1, UBXN2A, UGDH, ULK1, UNC13B, UNK, USP42, UVRAG, VASP, VAV3, VCL, VEGFB, VMP1, VPS29, VPS35L, VPS51, VPS53,
VPS8, WAPL, WASHC4, WDR37, WDR45B, WEE1, WWP1, WWTR1, XBP1, YBX3, YME1L1, YWHAZ, ZBTB2, ZC3H14, ZCCHC7, ZDHHC17, ZDHHC7, ZER1, ZMYM2, ZMYND8, ZNF83, ZNRF1, ZSWIM6, ZSWIM8

Down-regulated or lower (500):
ABCA12, ABCA5, ABCB9, ABI2, ACBD6, ACTG1, ACVR1, ADGRG6, ADNP, AGO2, ANKRD11, ANP32A, APBB2, APPBP2, APRT, AQR, ARB2A, ARHGAP5, ARID4A, ARID4B, ARL15, ARPP19, ASPM, ATG13, ATMIN,
ATOSA, ATP11C, ATP1A4, ATP8A2, ATP9A, ATXN1, ATXN7L1, ATXN7L3B, BAZ1A, BAZ2A, BBX, BCAP31, BCAS1, BCAS3, BCL2, BCL9L, BCLAF1, BDP1, BIRC6, BLTP2, BOD1L1, BPTF, BRCC3, BRD4, BRWD1,
BTN3A3, CAB39, CACUL1, CALM1, CAMKMT, CAPNS1, CBX5, CCND1, CCNI, CCT3, CDC42BPB, CDK6, CDV3, CENPF, CERS6, CHCHD3, CHD4, CHD6, CHD8, CHLSN, CHN1, CHURC1, CLASP1, CLDN3, CLOCK,
CLSTN2, CLTC, CMIP, CNIH4, CNKSR3, COA1, COPB2, CORO1B, COX8A, CSDE1, CSE1L, CSTPP1, CUL3, CUX1, DARS1, DCAF7, DCTN4, DDX17, DDX56, DDX6, DENND4C, DGKH, DHDDS, DHX9, DICER1,
DIDO1, DLG5, DNMT3A, DOCK1, DOCK5, DSCAM, DYNC2I1, ECE1, EDC3, EEF1A2, EEF2, EFNA5, EIF1, EIF2AK2, EIF3A, EIF3B, EIF4A3, EIF4B, EIF4G2, EIF4G3, ENAH, ENO1, ENOSF1, EPN2, EPS15L1,
ERBIN, ETV3, EXOC6B, FAHD1, FAM120A, FAM13B, FAM222B, FANCC, FBL, FBXL17, FBXL20, FBXW4, FEM1B, FGF13, FLNA, FLOT1, FOXRED2, FRS2, FTH1, FUT8, GALNT10, GAN, GAPDH, GART, GFRA1,
GIT2, GLG1, GLO1, GLYR1, GNA12, GNA14, GNAQ, GNAS, GNPDA1, GOLIM4, GPATCH2, GPATCH8, GPD2, GPSM2, GRB2, GRTP1, GTF2IRD1, GTPBP4, H2AJ, H3-3B, H4C3, HACD3, HCFC1, HDAC1, HDLBP,
HELZ2, HIBADH, HIPK2, HLA-E, HLTF, HMGB1, HNRNPC, HNRNPU, HP1BP3, HS3ST3A1, HSP90AA1, HSPB1, HSPD1, HSPH1, IER3, IFI27, IFI6, IFITM3, IGFBP5, ILF3, INTS4, IREB2, ISG15, ITPRID2, IVD,
JAK1, KAT6B, KDM4C, KIF20B, KIF21A, KMT2A, KMT5B, KNOP1, KRT18, KRT8, LGALS3, LGALS3BP, LIMS1, LMBR1, LNX1, LRIF1, LRRC58, LSG1, MAP3K20, MAP3K9, MAP4K4, MAPK1IP1L, MARK2, MBNL1, MCC,
MCM9, MCU, MED13L, MED27, MEF2A, MGMT, MIS18BP1, MKI67, MLEC, MLLT3, MON2, MPP2, MROH1, MRPL13, MRPS11, MTCL2, MTG2, MTR, MYO10, MYO1B, MYT1, N4BP2L2, N4BP3, NACA, NBEAL1,
NBPF19, NCOA2, NCOR1, NDC1, NDUFS1, NEBL, NFAT5, NFIB, NIPAL2, NLK, NPM1, NR2F2, NR6A1, NRCAM, NRIP1, NSD3, NT5C2, NT5DC1, NUBP2, NUCKS1, OGA, ORAI2, OST4, PABPC1, PACS2,
PAFAH1B1, PAN3, PANK3, PARD3B, PARP14, PAXIP1, PBX1, PCDH7, PCLO, PDS5A, PELP1, PFKL, PGGT1B, PHB1, PHF12, PHF8, PHLPP1, PIEZO1, PIGL, PIP5K1A, PITPNC1, PLEKHA6, PLXDC2, PLXNA4, PNISR,
POU2F1, PPA2, PPM1G, PPM1L, PPP1R12A, PPP2R2D, PPP3CA, PPP4R3A, PRICKLE2, PRKRIP1, PRP4K, PRR11, PRRC2A, PRRC2B, PRTG, PSMA5, PSMC5, PSMD12, PSMD6, PTAR1, PTK2, PTPRE, RALGAPA1, RBBP4, RBBP5,
RBBP6, RBM3, RCC2, RDX, REPS1, RERE, RERG, RIMS2, RLF, RNASE3, ROBO1, ROCK2, RPAP2, RPL10A, RPL12, RPL13A, RPL28, RPL29, RPL32, RPL35, RPL35A, RPL4, RPL6, RPL7A, RPL8,
RPLP1, RPLP2, RPRD2, RPS12, RPS14, RPS19, RPS2, RPS21, RPS3, RPS6, RPS6KB1, RPS7, RPS8, RREB1, RSF1, RUFY1, RUNX1, SAMD4B, SAP30BP, SAPCD2, SCUBE2, SDK1, SEC11A, SEC62, SEC63,
SEL1L, SEMA3C, SERINC1, SERINC5, SETD3, SFPQ, SH3RF1, SHTN1, SIK3, SLC1A5, SLC25A2, SLC25A21, SLCO3A1, SLF2, SLTM, SLX9, SMAD3, SMARCA5, SMC4, SMURF1, SND1, SNRPD3, SNX29, SOS1, SOX4,
SPAG9, SPAST, SPPL2A, SPPL3, SPTBN2, SPTLC2, SQSTM1, SRGAP1, SRMS, SRRM1, ST3GAL3, STAT1, STOX2, STRBP, SUCLG2, SYNGAP1, SYTL2, SZRD1, TAF2, TAF3, TANC2, TAOK1, TBC1D9, TCEAL6, TCF12,
TFF3, TGFBRAP1, TIAM2, TIMCC, TLN1, TMED3, TMOD3, TMSB10, TMTC2, TNPO3, TNRC6A, TNRC6B, TOGARAM1, TOPBP1, TOR1AIP2, TP53BP1, TPD52, TPD52L2, TPI1, TPRA1, TPT1, TRAPPC10, TRIM14, TRIM33, TRIM56,
TRIP11, TRIP12, TRMT2B, TSR1, TUBA1B, TUBB, UBAP2, UBB, UBE2K, UBE2R2, UBL4A, UBR3, UCP2, UGGT2, UQCRC1, USF3, USP14, UTRN, VAC14, VCP, VDAC2, VHL, VKORC1L1, VPS13D, VTA1,
WDHD1, WDPCP, WDR33, WWC2, XPO4, XPO7, XPOT, XYLT1, YY1, YY1AP1, ZBTB21, ZFAND3, ZFHX3, ZFR, ZKSCAN1, ZNF148, ZNF292, ZNF33A, ZNF516, ZNF518A, ZNF566, ZNF638, ZNF675, ZNRF3, ZZZ3
